Organism: Homo sapiens
Source: Enrichr library LINCS L1000 Chem Pert
Set type: genes differentially expressed after treatment with a drug or compound
Resource: https://clue.io/

Up-regulated or higher (16):
- AHNAK (AHNAK nucleoprotein)
- AIMP2 (aminoacyl tRNA synthetase complex interacting multifunctional protein 2)
- AOAH (acyloxyacyl hydrolase)
- BBS4 (Bardet-Biedl syndrome 4)
- CDX4 (caudal type homeobox 4)
- CENPM (centromere protein M)
- CLDN7 (claudin 7)
- CLEC4M (C-type lectin domain family 4 member M)
- COL19A1 (collagen type XIX alpha 1 chain)
- COMT (catechol-O-methyltransferase)
- DCUN1D4 (defective in cullin neddylation 1 domain containing 4)
- DYRK1B (dual specificity tyrosine phosphorylation regulated kinase 1B)
- GDPD5 (glycerophosphodiester phosphodiesterase domain containing 5)
- GRIN1 (glutamate ionotropic receptor NMDA type subunit 1)
- LCOR (ligand dependent nuclear receptor corepressor)
- SMARCA4 (SWI/SNF related BAF chromatin remodeling complex subunit ATPase 4)

Down-regulated or lower (22):
- KCNK5 (potassium two pore domain channel subfamily K member 5)
- RBKS (ribokinase)
- NPAS2 (neuronal PAS domain protein 2)
- TMEM230 (transmembrane protein 230)
- LPCAT4 (lysophosphatidylcholine acyltransferase 4)
- HUS1 (HUS1 checkpoint clamp component)
- POU3F2 (POU class 3 homeobox 2)
- PPP1R14B (protein phosphatase 1 regulatory inhibitor subunit 14B)
- SMC3 (structural maintenance of chromosomes 3)
- APMAP (adipocyte plasma membrane associated protein)
- HLA-DRA (major histocompatibility complex, class II, DR alpha)
- ATP6V0A1 (ATPase H+ transporting V0 subunit a1)
- CDC14B (cell division cycle 14B)
- DCAF11 (DDB1 and CUL4 associated factor 11)
- HAVCR1 (hepatitis A virus cellular receptor 1)
- L1CAM (L1 cell adhesion molecule)
- DTNA (dystrobrevin alpha)
- ITGB2 (integrin subunit beta 2)
- RTN3 (reticulon 3)
- BIRC5 (baculoviral IAP repeat containing 5)
- AAK1 (AP2 associated kinase 1)
- MSX1 (msh homeobox 1)

Set: CPC012 PC3 6H-mls-0091944.0001-10.0
